Organism: Homo sapiens
Source: Enrichr library HDSigDB Human 2021
Set type: gene signatures collected for Huntington's disease research
Resource: https://www.hdinhd.org/

Genes (346):
SEC22A IL1RAPL1 TRAF3 ITSN2 SRPK2 LRP1B NCAM2 PALMD NOL4 CCAR1 OCA2 NFIB KPNA1 ZC3H15 AGBL4 PTPRM CDC42BPA NPEPPS CACNB4 HTR2C NFASC ARIH1 TRA2A IFI27L1 RABGAP1L
CDC14C GRM8 CNOT4 ABHD18 RUFY3 SPPL3 FMNL2 KMT2C TENM2 ABCA4 COBLL1 ESRRG TENM3 ZNF207 CCSER1 BRINP1 PHF21A PNISR MEIS2 UNC13B BTBD9 PUM1 FBXL17 PAM PTPRD
OTUD7B EPHA7 WWOX BBS9 NCOA6 PLCL1 CLASP2 STAG1 APP PIAS1 RNF152 MITF USP6 CYB5B PRKG1 PDZRN3 TAF15 CSNK1G1 CAMK2D CDC14B USP34 RALGAPA1 ROBO1 NIPBL STX16
MYCBP2 ANKRD12 SYNE1 SLIT1 ACACB ANKRD17 FHIT PRKCA ASXL1 APBB2 RBM39 TDRD3 RERE SPAG16 NKAIN2 RIMS2 GPC6 GLIS3 SUSD6 NXN GAPVD1 MBNL1 KANSL1 GPM6A ROR1
DLG2 CAPRIN1 OXR1 EFNA5 IFI27L2 PHC3 VPS13A TTR BCL2L1 SIK3 THYN1 CNTNAP2 TCF7L2 DYNC2H1 NUMB TENM4 NRG3 OPHN1 ARL15 CELF2 LDLRAD4 GRIA2 AFF2 PDS5B KPNA4
MBNL2 BSG LARGE1 PWWP2A RBM14 ANO6 LUZP1 EXOC6B MAOB LSAMP ST3GAL5 SAMD12 PRDM16 HNRNPU CACHD1 LHFPL6 KCTD8 CACNA2D1 MYO10 NRXN3 GAB1 CPE ROCK1 STAU2 CHCHD3
CA10 AAK1 ACTB NFIA L3MBTL3 GRB14 SYT1 THSD7A TSPAN9 SLIT2 ZFHX4 ASH1L SRRM2 DDX6 TTC3 PRICKLE1 KCNH1 DOCK9 AIG1 STK39 FAM110B MYO1E SLTM WHRN LRRTM4
PTPRK PHF3 WDR20 NBEAL1 SESN1 SORBS2 THRB ADAR WAC CATSPERE TRPS1 NTRK2 WWTR1 ZCCHC7 ATAD2B FNDC3A RSU1 SYNE2 PCDH7 PCDH9 SMG1 RB1CC1 PPM1E SF3B1 ATP5F1B
TULP3 PDZRN4 DAPK1 LGI1 LRFN5 DDHD1 NR2C2 BTBD10 ZFAND3 ZNRF3 STRN3 KCND2 STOX2 NSD1 RTN1 CADM2 PLEKHA7 SENP7 UBA3 USP32 PHLPP1 HOOK3 ETFA NT5C2 SREK1
ARID5B PHACTR2 CCDC191 DLG4 SLC25A36 COL9A3 SYT14 UBR5 PPP6R3 CDKAL1 MAML2 DIAPH2 ARHGEF12 HPCAL1 PACRG PHLDB2 PLXDC2 TMSB4X TRPM3 RBM14-RBM4 GRID2 FRAS1 COLEC12 SPAG6 EIF4G3
SAMD4A TMEM237 TPD52L1 LYST TOX RTN4 ATP2B2 HSPA8 KCNIP4 SERINC1 COL4A5 RPGRIP1L MEF2A CCDC136 CTNNA2 PAXBP1 THOC2 ERBB4 PCMTD1 NAALADL2 NCOR1 ZZZ3 KDM6A ROBO2 FSD1L
GAS7 KIAA1217 TASP1 CST3 TMCC1 PLSCR4 UTY SOX5 IFI27 AKAP13 MCU BIRC6 RORA KAT2B PDGFD KLF12 GPATCH8 PFKP THADA TP53BP1 CEP350 NBEA MDGA2 EXT1 NRXN1
MLLT10 CRAMP1 SLC25A12 MON2 SMC6 ZBTB20 SPATA13 CCDC141 TRIO PITPNC1 GAS6 RALYL CTNND2 PBRM1 BRD1 DGKI ARHGAP18 DLGAP4 PHF14 ADGRB3 ACACA EXOC4 FGF14 PCBP3 RBFOX1
NSMCE2 ZMYM2 KALRN LARP1B ZNF407 RGL1 APOE HERC1 LRRC4C TOP1 SPEF2 COL8A1 SLC2A12 ELOVL6 GRAMD1B PBX3 OXCT1 MSI2 CHD4 NKTR SGCZ

Gene set: Genes Up-Regulated In Secretory Ependymal Cells Of R6/2 Vs WT PMID32681824
Study: PMID:32681824
